# CNOT7 (DataSet_04_045)

Organism: Homo sapiens
Source: KnockTF
Method: differential expression after knockdown or knockout of a transcription factor or cofactor; direction is not given

Most changed genes, in the source's order (500):
AMIGO3, GPD2, ALOX5, CD96, MAGEA9B, HOXC6, SNORA61, FSCN3, HYDIN, TEX56P, ST18, TDO2, CEMP1, LRRIQ1, SLC30A2, PHOSPHO1, ACP7, ARC, CHRNA9, MUC12, GRIP1, SLC7A8, ARSJ, RPA4, NEFM,
CDH3, NOL4, ATP8A2, ABCC8, CHGA, TREM1, SLC34A1, CXCL1, GBX2, CHRNB4, GUCA2A, TMEM40, HUS1B, CTNNA2, PTPRZ1, RGS4, ATP13A4, GADD45G, OR5B12, P4HTM, CSRNP3, NELL2, DNM3, SULT1C5P, EREG,
CXCR2, PTPRE, SLC38A8, DHRS9, COL12A1, GALR3, TRIM72, CECR7, MYL4, S1PR4, NRG1, MSH4, SEMA3C, OLFM1, CAND2, SERPINA12, GSDMA, SCN5A, CIMIP2A, RUFY4, DLL1, PRR20C, LOC388242, MRC1, CNTN4,
SPOCK1, CXCL2, RRH, LILRB3, LYZL2, MB, GGNBP1, NAV3, ARSF, CD81, RASAL1, IGFBP5, C1orf21, GFAP, SLC22A8, MKX, DKK2, BTNL9, RSPH10B2, TTTY14, TMEM125, CLDN7, SLC2A7, RYR3, ANKRD20A1,
LDHB, TREM2, PRB3, TRIM39-RPP21, SGCA, TEX14, SPINK5, LRRC43, HMX3, CACNA1F, BCL11A, DOCK10, RANBP17, ODF2L, GAD1, RPL23P8, KRT20, PKIA, HTR7, CACNA1G, DLEC1, HOXC8, COL11A1, ANKRD44, PAX2,
PEX11G, UNC5A, SLC9A2, IRAG2, NXPH1, GUCY2D, SYCP3, SLC22A14, CRHBP, PRDM8, TMSB15B, PGAM2, CPA6, ENTPD3, TXNDC2, SIGLEC7, SYT9, CD8B, GALNT9, GPR132, POU3F1, GPR20, TMEM200C, OR2A12, A1BG-AS1,
PGBDF, EYS, CCDC73, SLC16A12, MMP3, AREG, VGLL3, USH1C, IL10RA, NAV1, FBLN2, MRGPRX4, FBN2, THSD7A, SCGB1D2, LILRA2, GP6, ATRNL1, CDH6, C10orf95, LMX1B, ENTPD1, SHROOM3, PLCL2, CLSTN2,
PLA1A, PMEPA1, KCNK7, CPA4, KLHL4, NTNG1, PTHLH, ARHGAP24, ABCA12, RBMS3, MAP6D1, SHOX2, CDKN2B, UGT1A6, AGRP, LYG2, C11orf86, GULP1, H19, FLT4, SNAP91, ABCC9, RARB, NEBL, DCT,
RPH3A, BLNK, PPP1R16B, GATA1, FGF9, SLC1A1, TULP1, FGF12, ADAM23, PRG4, ELOVL4, DNAH7, KLHL29, SPDEF, GDF5, CBFA2T3, GDPD2, TTLL9, ENTREP1, IL10, MYPN, C1orf94, CNKSR2, ANGPT1, CACNA2D3,
PTGER1, KLHL10, TAL1, COL6A3, PRSS12, FOLR2, RET, LPO, CD300C, CXCL10, KCNAB1, CCDC144A, EMB, KRTAP4-4, NLRP11, SLC35F3, BTLA, RTP2, PAX9, PRR20B, PRR20A, SMTNL1, ZNF630, LINC02860, C2CD4D,
LGALS17A, PRR20D, PRR20E, SLEAR, ZNF578, UGT1A3, PDE5A, KISS1, NR4A2, PYY2, ADAMTS9, TAS2R13, TRIM7, FMO1, GAL, ADAM2, KRTAP5-8, GPR179, NPW, PRF1, H2AC14, KNDC1, ADCY10, METRNL, CCDC70,
FAM170A, TMIGD1, SNORA22, ALOXE3, H3C12, NOSTRIN, BATF, CARD18, RNU6ATAC, MUC1, KCNH3, JPH2, HLA-DPA1, H2BC18, SLC35E4, H2AC19, LAMC2, WNT8A, NKG7, GNLY, BEST3, TNNT3, PPP1R1B, ECHDC3, FOXF2,
SPTBN4, RNASE7, PKHD1, KSR2, VAT1L, CCDC60, GOLGA8G, FSIP2, LRRC66, TSTD1, HEPN1, LOC100132077, NICOL1, IL27, ADAT3, ACAP1, DCST2, GABRR2, FAM171B, C6orf141, PCSK1N, ARHGDIB, HOXA7, KCNF1, CD109,
CSPG5, CLIP4, TRAF3IP3, PPEF1, CDH23, COL10A1, HAPLN2, TMEM132B, GRIP2, PPEF2, CST5, RNF212, HOXC10, FXYD7, LOC100289473, KIAA0040, MLNR, COXFA4L3, SNORA74A, SH2D3C, C1QL1, CHI3L1, TLCD3B, FOXD4L3, FAM177B,
CALB2, CDKL1, GEM, DPYSL3, PRKG2, LCE1D, HCG9, CHRNA2, MCTP1, CDKN2B-AS1, NCALD, YWHAH-AS1, UGT2B28, PTGES, FAM95B1, TYRP1, WFDC3, CCDC74B, RPL21P28, RNASE13, LRRC70, THBS2, CIMAP1C, DSCAML1, SPANXB1,
HES5, ABCA8, KRT12, LY6G5C, ETS1, OBP2A, SELE, CAMK1G, ADAM28, ARHGAP6, TNFRSF9, MCOLN3, TMCC3, GNA15, MGLL, NOX3, TACR2, SLC1A3, LIPE, EPHA6, MPP4, POU4F3, EFS, MMP9, COL20A1,
RRN3P2, LHX2, GATA3, FAM149A, UPK2, ENDOU, FMOD, LAX1, RUNX2, KIF25, TGM3, CFP, DUSP26, RERG, CHST5, SCN2A, SCN7A, IL33, FHDC1, OIT3, CACNA1A, FHAD1, PRSS35, DENND2A, FAM124A,
CCDC3, GRM1, JAM2, OTOA, NRG2, DYNC1I1, CRYGC, CXCL3, CXCL5, ZNF474, MYOZ3, KCNK5, SNX20, CD300A, CCDC110, CXXC4, CTRB1, PARM1, S1PR1, MUC7, GAP43, ACOT12, OVOL1, GPR156, RIMS2,
ZDHHC22, LRRN4CL, CD163, GIPC3, SLC47A2, S1PR5, CTAGE10P, RGMA, CAMK1D, ANKRD20A2P, KCNQ3, TACSTD2, SATL1, DMRTC1B, SFTPA2, LOC440895, CLCNKA, LDLRAD2, INSC, ZNF676, RYR1, ELAVL3, CDKL4, KLRK1, FER1L6,
LOC284632, PSG1, POTEB, TBC1D26, PGM5P2, CNOT7, LHB, HSPB8, ZNF423, GFI1B, RAB6B, TAGLN3, TTC9, NRP1, CACNA1H, KCNH2, LAMP3, FXYD5, PCDHB10, SAMD14, FSIP1, IL31RA, RBM11, EGR1, HTN1
